Gene list: CPC006 AGS 6H-parthenolide-10.0
Species: Homo sapiens
Database: Enrichr library LINCS L1000 Chem Pert
Set type: genes differentially expressed after treatment with a drug or compound
Resource: https://clue.io/

Up-regulated or higher (93):
- ARHGAP35 (Rho GTPase activating protein 35)
- PLXDC1 (plexin domain containing 1)
- CEP164 (centrosomal protein 164)
- ERAP1 (endoplasmic reticulum aminopeptidase 1)
- CDHR1 (cadherin related family member 1)
- AASS (aminoadipate-semialdehyde synthase)
- ACTG1 (actin gamma 1)
- ASRGL1 (asparaginase and isoaspartyl peptidase 1)
- ABCB6 (ATP binding cassette subfamily B member 6 (LAN blood group))
- CEP97 (centrosomal protein 97)
- CCR9 (C-C motif chemokine receptor 9)
- ERLIN1 (ER lipid raft associated 1)
- HNRNPH2 (heterogeneous nuclear ribonucleoprotein H2)
- CD44 (CD44 molecule (IN blood group))
- FOXJ3 (forkhead box J3)
- LAMA3 (laminin subunit alpha 3)
- GNA11 (G protein subunit alpha 11)
- VEGFB (vascular endothelial growth factor B)
- ARHGAP33 (Rho GTPase activating protein 33)
- ARHGEF3 (Rho guanine nucleotide exchange factor 3)
- COQ8A (coenzyme Q8A)
- TAFAZZIN (tafazzin, phospholipid-lysophospholipid transacylase)
- BAX (BCL2 associated X, apoptosis regulator)
- SH3BP5 (SH3 domain binding protein 5)
- LYRM1 (LYR motif containing 1)
- CHD8 (chromodomain helicase DNA binding protein 8)
- CUL4A (cullin 4A)
- CACNA1B (calcium voltage-gated channel subunit alpha1 B)
- DYNC1LI1 (dynein cytoplasmic 1 light intermediate chain 1)
- PTK2B (protein tyrosine kinase 2 beta)
- ARRB2 (arrestin beta 2)
- SMYD3 (SET and MYND domain containing 3)
- HSP90B1 (heat shock protein 90 beta family member 1)
- MELK (maternal embryonic leucine zipper kinase)
- ADH5 (alcohol dehydrogenase 5 (class III), chi polypeptide)
- MYO1F (myosin IF)
- PODXL (podocalyxin like)
- EDEM3 (ER degradation enhancing alpha-mannosidase like protein 3)
- PTGES (prostaglandin E synthase)
- COLGALT2 (collagen beta(1-O)galactosyltransferase 2)
- DICER1 (dicer 1, ribonuclease III)
- HSPH1 (heat shock protein family H (Hsp110) member 1)
- UTP25 (UTP25 small subunit processome component)
- SYNGR3 (synaptogyrin 3)
- TM2D3 (TM2 domain containing 3)
- BNC2 (basonuclin zinc finger protein 2)
- ITIH4 (inter-alpha-trypsin inhibitor heavy chain 4)
- BFSP2 (beaded filament structural protein 2)
- C11ORF48
- CHMP1B (charged multivesicular body protein 1B)
- ZNF93 (zinc finger protein 93)
- AURKA (aurora kinase A)
- TMEM258 (transmembrane protein 258)
- BAP1 (BRCA1 associated deubiquitinase 1)
- C5 (complement C5)
- BRF2 (BRF2 general transcription factor IIIB subunit)
- CBX3 (chromobox 3)
- MRPL12 (mitochondrial ribosomal protein L12)
- ZNF586 (zinc finger protein 586)
- BTG4 (BTG anti-proliferation factor 4)
- ITGB5 (integrin subunit beta 5)
- DMAC2 (distal membrane arm assembly component 2)
- VWA7 (von Willebrand factor A domain containing 7)
- CEP135 (centrosomal protein 135)
- ERGIC3 (ERGIC and golgi 3)
- AKR1B1 (aldo-keto reductase family 1 member B)
- PTPN21 (protein tyrosine phosphatase non-receptor type 21)
- PHGDH (phosphoglycerate dehydrogenase)
- PPP1R17 (protein phosphatase 1 regulatory subunit 17)
- B3GALT1 (beta-1,3-galactosyltransferase 1)
- SLC27A3 (solute carrier family 27 member 3)
- ABAT (4-aminobutyrate aminotransferase)
- CPNE6 (copine 6)
- KNG1 (kininogen 1)
- AK2 (adenylate kinase 2)
- CD84 (CD84 molecule)
- LDB3 (LIM domain binding 3)
- APBB2 (amyloid beta precursor protein binding family B member 2)
- POLD4 (DNA polymerase delta 4, accessory subunit)
- DNAJC16 (DnaJ heat shock protein family (Hsp40) member C16)
- JPT2 (Jupiter microtubule associated homolog 2)
- ZNHIT1 (zinc finger HIT-type containing 1)
- AKAP8L (A-kinase anchoring protein 8 like)
- GLRX (glutaredoxin)
- ACAA1 (acetyl-CoA acyltransferase 1)
- GYG2 (glycogenin 2)
- POU5F1P4 (POU class 5 homeobox 1 pseudogene 4)
- CCR2 (C-C motif chemokine receptor 2)
- ALDOB (aldolase, fructose-bisphosphate B)
- HNRNPAB (heterogeneous nuclear ribonucleoprotein A/B)
- ABCA1 (ATP binding cassette subfamily A member 1)
- MPC2 (mitochondrial pyruvate carrier 2)
- EN1 (engrailed homeobox 1)

Down-regulated or lower (99):
LRPAP1, COPS8, DOCK9, KCND2, CYLD, ITGA2B, AOX1, ALMS1, PREPL, LRRC15, CLEC1B, STAMBP, B4GALT4, SPAG7, INVS, NMT1, HLA-DRA, IDH2, TBC1D9, AQP7, AKR1C1, COMMD8, PDE4DIP, ALDH9A1, FRMPD4,
YWHAE, CCL5, STX1A, HSPA1A, PCM1, IFT74, IPO7, TM4SF1, OXA1L, TMEM230, FGF14, ACO2, CLN3, CAPNS1, ARHGAP26, NR3C1, CMAS, IL16, HOXB8, ATXN10, DPT, CACNB2, ASAP3, DYRK1B, ADAMTS7,
HACD3, LMF2, COL4A3, GNAI2, IDH1, TSPAN4, COPS7B, CYP3A43, PAIP1, CAPRIN1, ENPP1, XPO7, KCNJ12, APMAP, CDK16, GP2, TMEM97, RAB11FIP2, DNTTIP2, IFNA2, SKIC2, DCUN1D4, HOOK1, LPGAT1, TRPM3,
ID4, STK38, CACNA1I, NPAS2, IL17RC, ALDOA, IFT81, AAK1, FAM53B, RXYLT1, SYTL2, HUS1, CRB1, CALCRL, GZMK, TAF6, TADA3, NUMA1, CALU, CDC42EP4, CASP1, JADE2, ITGB4, CDC14B
